RIPK4 knockdown 96h A549
Homo sapiens, Enrichr library L1000 Kinase and GPCR Perturbations

Set type: genes differentially expressed after knockdown, knockout, mutation or overexpression of the named gene
Resource: https://clue.io/

Up-regulated or higher (300):
ACBD3, ADAM18, ADAMTS20, ADRA1B, AFF2, AKAP3, ALMS1, ALOXE3, ANKFY1, ANKRD34C, ANXA10, AOC4P, APBB1IP, APEX2, APIP, ARHGEF15, ASIC2, ATG16L1, BCO1, BET1L, BICDL1, BLZF1, BTC, BTF3, BTNL2,
C1orf50, C1orf54, C5AR2, C8A, CA5B, CAB39L, CCDC71, CCT8, CD248, CDH9, CDKL1, CFHR4, CFHR5, CHAT, CHRM3, CHRNB3, CLCA4, CLOCK, CNKSR2, CNOT2, COL19A1, COLEC10, COPE, CPS1-IT1, CRIP2,
CRYGA, CSN2, CSNK1D, CTC1, DAPP1, DCAF4, DCTN4, DENND6B, DIAPH2, DIRAS2, DLEC1, DLGAP2, DMC1, DMPK, DNAH3, DNAH6, DNAI1, DNAJC16, DOCK3, DRC11, DRD1, ELAC1, ELF3, ELOC, ELP6,
EML2, ERCC4, EXOSC2, FABP6, FAM224A, FEZ2, FGF2, FGF22, FLJ11292, FLJ20712, FOLR2, FRMPD4, FYN, GABRG2, GAD2, GALR1, GAPDH, GFI1, GFM1, GFRA1, GJA9, GJB5, GNAO1, GNG4, GOLGA6A,
GPR4, GPR85, GPX5, GRIA3, GRIK3, GRM7, GRM8, GUCA1A, H3C6, HBS1L, HEXA-AS1, HGS, HIC2, HIPK1, HNRNPC, HOXB8, HRH4, HSD17B2, HTR4, HYDIN, IFNA10, IFNA14, IFNA7, IFT20, IFT25,
IGFBP7, IL1RAPL2, INTS1, IRF2BP1, ITIH2, KCNV1, KIF2A, KLHL29, KRT12, LARP7, LGALS13, LILRB3, LIM2, LIMD2, LOC100130331, LOC100287483, LOC100294145, LTN1, LYZL6, MACF1, MADCAM1, MAGIX, MAML3, MAP1S, MATN1,
MED25, MEP1B, MFSD11, MGC12488, MIR600HG, MMACHC, MOGAT2, MRTO4, MSH4, MTHFD1, MTM1, MTMR8, MTRF1L, MYL4, MYO15A, NALF2, NAP1L2, NCKAP1, NCKIPSD, NDST4, NHERF4, NLE1, NOC2L, NOS1, NOX3,
NRSN2, NSUN7, NUFIP1, OMG, ONECUT1, OR1E1, OR2B2, OR2J3, OR3A1, OR6A2, OR7C1, P2RY4, PCCA, PCDH11X, PCDH11Y, PDE12, PEX5L, PHKG2, PITX2, PLA2G2E, PLA2G2F, PLAAT2, PLIN2, PLPPR1, PNMT,
PNO1, PRAMEF11, PRDM10, PREX2, PRKD1, PRMT8, PRNP, PRR3, PRY, PSG11, PSG6, PSMC1, PSPH, PURG, PVALB, QTGAL, RAD51B, RBM26, RDH8, REN, RFC1, RFPL1S, RGR, RGS5, RHOBTB2,
RIT2, RNF115, RNF17, RNF32, ROCK2, RPE, RPL13, RPL24, RPL3, RPL7, RPL7A, RPP40, RPS15, RPS2P45, RPS3A, RPS6, RPS6KA6, RPS8, RPUSD2, RTL10, S1PR4, SAP30BP, SEC14L3, SIRT5, SLC17A2,
SLC19A4P, SLC25A30, SLC38A3, SLC39A9, SLC6A9, SMCP, SMG7-AS1, SMIM2, SNX15, SOX17, SPA17, SPACA9, SSUH2, SYN3, SYNM, TAS2R7, TBL3, TBX6, TEFM, TGFB2, THOC5, THPO, TMEM151B, TMEM177, TMEM74B,
TNFRSF8, TNNI3K, TPT1P8, TRIB3, TRPC7, TRPM4, TSPAN2, TTLL5, TXNIP, UBQLN4, UNC13A, UST, WDR45B, WDR73, WRNIP1, WSCD2, YIPF4, YY2, ZBED4, ZNF124, ZNF214, ZNF287, ZNF362, ZNF471, ZXDB

Down-regulated or lower (300):
ABI2, ABLIM3, ACTL7B, ADAMTSL2, AFG2B, AGPAT3, ALDOC, ALKBH4, AMBRA1, ANAPC2, ANKLE2, ANTXR1, AP5Z1, APTX, ARAF, ARMC8, ASTE1, ATF6B, ATG13, BAG6, BBS1, BCL11B, BDH2, BLMH, BMP1,
BNIP1, BORCS8, BRD7, BSDC1, BTK, C1orf159, C2orf72, C3orf18, CABP5, CACFD1, CAMTA2, CCSER2, CD37, CD55, CDV3, CELSR3, CIAPIN1, CIC, CIZ1, CLIP2, CNGB3, CNNM3, COL7A1, CPD, CRTC1,
CSNK1G1, CST8, CTDP1, CTSL, CYBRD1, CYLC2, CYP20A1, CYTH1, DCAF17, DDX4, DHX58, DNAJB12, DNAJC9, DNASE1L1, DNM1, DNM2, DPF2, DRD4, DVL3, DYRK1B, EDAR, EDN2, EFEMP2, EIF4G2, ELK4,
ELL2, ENG, EPN1, ETV6, EXD2, EXOG, EXTL3, EZH1, FAM117A, FAM168A, FAM66D, FANCC, FEN1, FOXP3, FTH1P5, FTL, FXYD1, FZR1, G6PD, GAMT, GBA1LP, GHR, GIT1, GLP2R, GNAQ,
GPD2, GPR35, GRAMD4, GRIK5, GRK2, GRTP1, GSTM2, H2AC11, H2AC14, H2BC10, H2BC8, H2BC9, H4C8, HMCES, HOXA11, HTR7P1, HYI, IBA57, IDUA, IFI30, INAVA, INPPL1, INTS14, IP6K1, ITGAE,
ITGB5, IZUMO4, KARS1, KCTD17, KDM4D, KLF5, LEF1, LEPROTL1, LHX5, LMO1, LOC254896, LRRC14, LUC7L, MACROH2A1, MANBA, MAP2K6, MAPRE3, MARCKSL1, MBOAT7, MED22, MEX3D, MGMT, MOSPD3, MTG1, MTMR12,
MUC1, MUS81, MYD88, NAA60, NAAA, NAP1L4, NBR1, NDRG3, NDUFAF7, NDUFB7, NFX1, NOTCH2, NPDC1, NT5DC2, NUCB2, NUDT13, NUP107, OGFOD2, OPRL1, OSM, PACS2, PAX9, PCBP3, PCSK5, PCYOX1,
PDE11A, PEX10, PEX16, PFKM, PHOX2B, PLAUR, PLCB2, PLCG1, PNMA2, POGLUT1, POLDIP3, POM121, PPP2R5A, PRKD2, PRSS21, PSMC3IP, PTCD1, RAB6A, RABGGTA, RBL2, RBM15B, RBM4B, RETREG2, RHOT2, RMND5B,
RNLS, RPS6KB2, S100A13, SAFB2, SAGE1, SAP30L, SCARA3, SCIN, SCNN1G, SEC22A, SEC24C, SGCB, SIRT6, SLC11A2, SLC17A5, SLC30A5, SLC31A1, SLC35E3, SLC35F5, SLC5A5, SLC67A2, SLC6A16, SLC9A1, SLC9A7, SMAD6,
SMG6, SMURF1, SNRNP35, SNRNP70, SOX1, SOX30, SPAST, SPATA31C2, SPHK1, SPSB3, SSX3, STAMBPL1, STAU1, STRADA, STUB1, STYXL1, SUZ12, SZT2, TACC1, TACSTD2, TBC1D13, TBX19, TCP10L3, TCTN3, TELO2,
TEX261, THAP10, TIE1, TIMM22, TM9SF4, TMCC1, TMEM127, TMEM185B, TMPRSS5, TNNC1, TNP1, TOR1A, TP53TG5, TRAFD1, TRAK2, TRGV5, TRIM33, TRIM62, TROAP, TTC38, TTLL3, TUBGCP2, TWF2, TYW2, UBOX5,
UCP2, UNC13B, UQCRFS1, VHL, VPS9D1, VSTM4, WDR13, WDR44, WDR55, WFS1, WIPI2, WNT4, WNT8B, XAF1, ZBTB14, ZDHHC3, ZDHHC6, ZFHX2, ZFPL1, ZKSCAN7, ZNF142, ZNF506, ZNF672, ZNF768, ZNF787
